Organism: Homo sapiens
Source: Enrichr library L1000 Kinase and GPCR Perturbations
Set type: genes differentially expressed after knockdown, knockout, mutation or overexpression of the named gene
Resource: https://clue.io/

Up-regulated or higher (300):
ABCC3, ACSBG1, ACVRL1, ADAM22, ADAM3A, ADO, ADRA1B, AGER, AGFG2, ALAS1, ALCAM, ALDOAP2, ALOX12P2, AMELX, AMELY, AMH, ANGEL2, ANP32A-IT1, ANXA13, ANXA2P1, AP4E1, APBB2, APOC2, APP, AQP7,
ARHGEF38, ARTN, ASCL2, ASH1L, ATAD5, ATG5, AVPR1A, B3GALT2, B3GALT5, B9D1, BCKDK, BCOR, BCORL1, BET1L, BLNK, BMI1, BRMS1, BTF3P11, BTG2, BTN2A3P, BTRC, C3orf36, C5AR2, CCDC87, CCZ1B,
CD58, CDC14A, CDCA4, CDH9, CDK17, CEACAM6, CH25H, CHAT, CHD2, CHD5, CHRNB4, CTBP2, CTC1, DAGLA, DCLK2, DDX18, DELEC1, DIAPH2-AS1, DIP2A, DLGAP2, DNAI1, DNALI1, DOC2B, DOK3, DOP1B,
DRC11, DRICH1, DSCR4, ECM1, ELOA2, ENTREP2, EPB41L5, EPHA3, EPM2A, EXO5, FAM135A, FBXO46, FBXW10B, FBXW12, FGFR2, FGR, FHL5, FLJ11292, FLJ20712, FLJ42627, FRMD4B, GABRA4, GABRR1, GAD2, GARRE1,
GDF11, GDNF, GDPD2, GFM1, GFRA2, GJB3, GLRA1, GLS, GNL2, GON4L, GPALPP1, GPATCH8, GPR137, GPR63, GRB7, GRIP2, GRPR, GSTA3, H2BC14, H3C12, H3C6, H3C8, H4C4, HBBP1, HCRTR2,
HECW1, HES2, HNRNPA3P1, HOXA5, HOXB5, HYAL3, IFNA14, IFNA6, IFNGR2, IGHM, IGKV1-5, IKBKB, IL12A, IL15RA, IMP4, INHBC, IQCK, IRF5, ITIH2, KCNJ4, KCNJ5, KCNQ3, KDM6B, KEL, KIAA1654,
KIF16B, KIF25, KIF5A, KIR2DL1, KIR2DL3, KIR3DL1, KLHL1, KNL1, KSR1, LAMA3, LARP7, LHCGR, LINC00652, LMAN1L, LMAN2, LOC100130354, LOC100287387, LRRC23, LRRC31, LTN1, MAP2K5, MAPK9, MARCHF2, MARF1, MBTD1,
MEF2A, METTL18, MMP17, MTMR1, MTREX, MTRF1L, MYO7B, MYOZ3, NACA2, NAG18, NEIL1, NEUROD6, NOP14, NOP14-AS1, NPAP1, NPY6RP, NR5A1, OPRK1, OR2B2, OR2C1, OR2H1, OR2J2, OR2J3, OR2W1, OR3A3,
OR7C1, P2RY4, PAWR, PCCA, PCDHA6, PCDHGB6, PCK2, PDCD4, PDE12, PDE6A, PDHA1, PDZD7, PLEKHG6, PLXNB3, PNP, PPARA, PPP4R4, PRDM10, PRDM12, PREP, PRG3, PRKCQ, PRPF4, PRR15L, RAD54B,
RALGPS2, RBMXL2, RFPL3, RHD, RMC1, ROGDI, RPL10, RPS2P45, SAYSD1, SCAMP5, SCN11A, SCRN3, SCUBE3, SEC14L5, SELENOW, SELP, SERBP1, SLC24A2, SLC66A3, SLC6A5, SLC9A3, SMARCA4, SMG6, SMG7-AS1, SMIM2,
SNX13, SPATA31F2P, SPATA6, SPOCK3, ST8SIA2, STK17A, SWAP70, SYT13, TAAR5, TAS2R3, TAS2R4, TAS2R7, TAS2R8, TBC1D19, TDRD12, TEAD4, TEP1, TEX15, TFDP1, TJAP1, TMA16, TMEM144, TMEM151B, TOX4, TRANK1,
TRIM10, TRIM13, TRIM2, TRIM46, TRIM48, TSPAN2, TTC22, TTF1, UBE2J1, VAMP1, VHL, VPS13A, VTN, WDR5B, WDR7, WFS1, WNT1, ZC3H7B, ZIC4, ZNF266, ZNF355P, ZNF589, ZNF611, ZNF665, ZNF79

Down-regulated or lower (300):
CYLC1, AZGP1P1, PTPN1, ABCE1, PLEKHH3, PRORP, PRPS1L1, H4C13, DLG4, ELAVL2, MAPK1IP1L, GNPDA1, SREBF2, CYB561, TRPM1, TFAP4, HCG4B, ZNF271P, THOC1, ALKBH4, ANKRD7, RPL23AP53, NOL4, STAG3L4, SLC12A9,
LYN, ZMYND11, LYRM1, CAMKK2, CD96, ERGIC3, PTAFR, TATDN2, PSORS1C2, ASXL1, ARSA, GDAP2, PAK1, FCGR1A, FBRS, NCAPH2, AP5S1, TMEM97, SEC61A1, DNAJC11, TBKBP1, CYTH3, RPL23A, KDM4D, SYNJ1,
RPL21, ZCWPW1, AGPAT1, BORCS8, OCRL, POU3F3, GPATCH1, OTOF, XRCC1, HRK, EIF1, FKBP6, ZFYVE16, SETD3, DNAJC3, EGFL7, RNF8, NSL1, PSG11, MFAP3, LMTK2, DCAKD, CERS4, RRS1, RPS3A,
YBX2, ATF7IP2, CD82, SMARCD3, LBR, TRIP6, LRP4, CENPO, SNRNP70, GNA11, PDCD1, EEF1A1, GADD45G, KIR3DX1, C6orf47, XPNPEP1, LHX5, RPLP0, PIDD1, GREB1L, PKD1, FOXL1, NECAB3, DYRK1B, APEX1,
TCL6, MLL4, RBM14, EPB41L4B, CALY, PDIA5, NISCH, RSF1, MAK16, ART4, WNT8B, TSPY1, XPA, PLTP, TNP1, MARK2, RCAN3, SGSM3, SH3BGR, SLC18A3, ARHGAP28, ZNF771, UBE2D1, SIRPB1, COPG1,
PHF8, BCL2A1, OTUD3, RGS14, RNF126P1, AAR2, LZTS1, ARL1, RHO, PLSCR2, PIGC, STK25, ARL4D, DCAF17, CFAP410, CLK4, CTSL, ZNF197, DEPDC5, TAT, ALG8, VPS28, HS3ST3B1, TRAV8-3, PRR16,
TYW1, PIK3C3, TIMM9, ERO1B, DNM2, SPATA1, GPR45, CLCN7, MEF2D, AMN, FAAH, PPP2R3C, MAN1A2, KYAT1, FHL3, VPS33A, TPCN1, RPS27, NUP50, PICK1, KRT85, MYD88, FTL, PRAME, ABTB2,
EFCAB14, STAB2, PCDHB13, MUL1, PLA2G6, NPEPL1, DDI2, SNRPD1, FBXO7, MFN1, TNS2, ESPN, ARAF, CNOT9, HSBP1, MCM3, MIIP, TMEM80, CD300C, RUNX2, ESF1, PLOD1, WAS, STAP2, SPAST,
SERTAD2, SNCB, ZFPL1, PPT1, BORCS6, FUT7, PTPN11, NEU1, RAPGEF1, PRKACG, NRF1, LAG3, SCARA3, ZNF384, DNAJB12, SERPINA3, SLC39A9, A4GALT, TLE1, NOP16, MAP3K6, SSTR1, TNKS, ZNF783, DENND5A,
SSNA1, WWOX, CRELD2, SUV39H1, ZBTB24, PRM2, KCNC2, HACD3, ZNF688, NELFA, TRRAP, RFX2, ENTPD2, ANKRD28, DNTTIP2, CEP85, SLC41A3, SCAMP4, KAT6A, SH2B1, CYLC2, ZBTB7C, HTR7P1, PIAS1, GTF3C4,
TYRO3, FOXE1, MAP2K1, UBE3B, PRPF39, GRM1, SFI1, TIMM8A, GNAT3, MAGEL2, CAPN15, RSAD1, PIN1, CDSN, LOC284244, ARFRP1, TXNRD3, LGALSL, CDC14B, IFT88, S1PR2, ZBTB48, CPS1-IT1, RNF216, TCP10L3,
VSX1, SCNN1D, PRDM16, DHRS7, ALOX12B, PCYT1A, CYTH1, DNAL4, C1orf159, CS, SLC25A40, CDK10, PBRM1, RAB11A, AKAP5, RBM26, RNF10, AZIN1, ZFP64, KCNQ4, FLRT1, BLCAP, RARA, GRIK1, ZNF408

Gene set: PRLHR knockdown 96h PC3
